# CPC006 SW620 6H-BRD-A83255679-20.0

Organism: Homo sapiens
Source: Enrichr library LINCS L1000 Chem Pert
Set type: genes differentially expressed after treatment with a drug or compound
Resource: https://clue.io/

Up-regulated or higher (41):
BAP1 ATG9A FXYD7 ABR ASRGL1 PRB1 CENPM TGFBR2 IGFBP1 ZNF83 CDADC1 MELK PPP1R14B REEP5 HLA-DRA CD164 HNRNPR TRAPPC11 USP7 GYS1 DYRK1B CCL18 KRIT1 NCAPD2 ACTG1
CEMIP2 CFLAR ABCA6 CASP2 PDIA3 CROCC ADCY2 ABI2 EPAS1 CREB3L1 DPF2 ABCA5 HMOX1 C2 CELF3 ATP11A

Down-regulated or lower (19):
GPX3, ZNF10, IFT81, IL13RA1, NPAS1, AP3S2, CNOT6, NRG1, EAF2, HDGFL3, LAMA5, CEP104, FOXG1, ELF5, NALF2, CPNE6, AOAH, DSN1, ATXN7L1
